Organism: Homo sapiens
Source: Harmonizome dataset LINCS L1000 CMAP Chemical Perturbation Consensus Signatures
Set type: small molecule perturbation
Association: gene-small molecule associations by differential expression of gene following small molecule perturbation
Measurement: gene expression by L1000 assay

Increased expression (228):
MT1X, ADAMTSL2, LEP, PIWIL2, WSCD1, GRTP1, ABHD14A, STXBP2, GATD3, SSTR5, NEUROG1, SFXN1, VPS37B, PDLIM1, CIDEC, ESPN, FANCA, TTLL5, GPX3, ETV3, CRYBB2, TBC1D16, GAS2L1, ADIPOQ, POM121,
KCNIP2, FABP3, ACTMAP, ANKFY1, CYP2A13, FZD2, WDR6, CXCR3, NIPSNAP1, GGT5, KIF1C, KRT19, PFAS, IRGQ, GSTM2, EEF1D, SPATA6, CCDC57, NOS2, RAB8A, COMMD4, CLPP, HDHD3, TTC19, NF2,
SLC19A1, DRG2, NUDT18, AP5S1, RBPJL, NFIB, SLC6A11, NLGN3, GRWD1, RBBP9, ADGRL3, SHARPIN, ACACA, OSBPL7, SLC25A10, GTF2F1, R3HCC1, GCAT, EBF2, ADRA2B, SYTL2, RHOF, PTPRS, ZNF669, MRGBP,
POU3F2, EMC9, TIMP4, TTC38, OPA3, LPCAT3, PRDM8, CCNJL, NPHS1, MSMB, ANGPTL7, NABP2, ZNF696, EIF3G, SYNPO, PPP2R2D, C1orf56, C12orf43, ANK2, HNF1B, FAM168A, THOC5, CDH22, ZNF711, IFNAR2,
ASB13, LRP8, SHOX2, C8orf33, SAP30BP, IMPDH2, NTN3, SOX12, RAD51D, SLC7A6, SEMA6B, ZBTB16, NME4, HMHB1, MYBPC3, LSM2, GSTM1, PYY2, CRACDL, FLT3LG, CFAP410, LIMK1, PLA2G10, FGF17, BIRC5,
STEAP4, ALX3, ENTPD6, MAB21L1, NACC2, KCNQ2, WFDC8, MEGF8, SORBS3, CHST11, TEX261, RITA1, PHF7, ASTN2, DENND2B, SLC1A7, AKAP4, PDE6G, CSPG5, TBKBP1, AQP7, NOP14-AS1, KANK3, USP49, PDGFA,
TNMD, PXDC1, CEP295, ADGRE5, GIP, GEMIN7, ZNF79, BFSP1, MSI1, PLIN1, CCL17, P2RX3, EPCIP, NAA40, DDX11, RPH3AL, MRPL28, SURF2, ACKR1, BCAS3, TNK1, LILRP2, TP53TG5, ECE1, CDS2,
ARHGEF40, GFER, NXPE3, KIF16B, SEMA3G, OCEL1, UNC119B, VRTN, CRYBB3, TSR1, ACACB, ENDOG, WDR43, A4GALT, METTL2B, JPT1, NOC4L, MUTYH, DENND2A, GSR, ADAM17, CITED1, DBH, ANOS1, ZMAT5,
CTSW, TEX264, MKRN3, DMC1, ARHGAP15, PTPRCAP, RBMS3, UBTD1, ACHE, IDUA, LETM1, ZNF324B, ARPC4, ADRA2C, UBE2G2, PUS7L, SERGEF, CEP112, ENO2, LIN7A, ERI3, GSTM5, PTPN9, SLC52A2, DLG5,
MARCKSL1, TRIP10, CNNM3

Decreased expression (232):
HSP90B2P, ITGB5, STK25, DUSP11, CBR1, CHST1, SEPTIN2, NDUFA10, ARPC2, CDK2, ST6GALNAC5, STX1A, TFAP2A, CDH13, RCOR1, SLC38A2, CD46, IFNA4, PTGS1, TTN, GAD2, UBE2A, SLC35A1, KLF8, LGR5,
KHDC4, FEM1B, GOLGA5, ZNF507, CXCL10, EIF4A2, ZNF451, YTHDF3, ACAP2, WDR26, MTO1, NT5E, THAP9-AS1, CXCL9, SYT13, NDUFA5, OR2S2, SERPINB2, ANKS1B, OVGP1, GLS2, ITGB1BP2, N4BP1, RSRP1, LRRFIP1,
RIOK2, OR12D3, MPL, DLGAP2, ABI1, TMPRSS4, CHODL, CTAGE9, ATP6AP2, CLEC2B, SYF2, TMPO, BLZF1, PIK3R4, IFNA7, SFT2D2, IDI2-AS1, SS18L1, STK38L, ST18, MTX2, TTC17, COPB1, TGDS, DYNC1LI1,
CUL3, FARP2, GAS6, USP15, SERPINB7, CD200, ETFDH, ERBB3, EMC2, MCM2, SORBS2, PPP2CA, KLHL20, PTPRN, PDE4DIP, MORC3, STAM, ZNF75D, SMC4, SLC38A1, TMEM168, KHSRP, GABRA4, RBM4B, PASK,
GPR37, RMND5A, IQCB1, MED23, DLK1, KLK8, MEX3D, ANKRD55, BCHE, C2CD2L, OTC, BNIP2, RAP1A, ZBTB11, NRGN, ATP2C1, CLEC1B, COL15A1, THUMPD1, IFNA21, TLR3, KLK10, OPTN, SUN1, COPS5,
HSPB3, ITIH4, WRAP73, SCFD1, HBP1, LECT2, GRHL2, BSN, LRRC31, SEMA3A, SCGB1D2, SGMS1, ADCYAP1, TDP2, AVL9, DR1, MTDH, TUBB1, CDK7, HOOK1, NUP42, MTERF4, MBNL1, PLSCR1, FBXO3,
USP1, TWF1, DUSP6, LARP4, SYPL1, RANBP9, EDRF1, RIC3, PPWD1, PPP1R7, COPS8, SCP2, UBXN4, BST1, HMGB2, TCAF1, SEC62, GLYR1, PICALM, TMEM59, TBC1D12, EGLN1, RAB17, EIF3M, LPAR3,
WIPF2, LRTM1, MMUT, KIN, CREG1, SERINC1, DUSP4, PCDH17, SAMD9, HSPA1A, RAB2A, DSP, PKN2, NCK1, RPS6KA5, CA1, DRC11, ADAMTS6, CXCL11, UBE3A, ICMT, SLCO1B1, ZXDC, HSD17B12, SERPINE2,
TAP2, CAMKV, ZNF263, FBXO38, RNF7, IFNA14, DCTD, ETS2, GMCL1, ODAD2, HJURP, YTHDF2, SLBP, EIF3E, TMED7, CDC5L, SIPA1L1, BLTP1, EPRS1, PARP8, ANKRD12, SPAG1, SDS, BUB1B, SEC24D,
MICU2, LIG4, KCNH2, IFNA16, ATG4A, ANKRA2, PCSK2

Gene list: BRD-K64509231
